Gene set: Diphenhydramine_NCI-H1573
Species: Homo sapiens
Database: Harmonizome dataset Tahoe Therapeutics Tahoe 100M Perturbation Atlas
Description: Diphenhydramine perturbation in NCI-H1573 cell line (Tahoe Therapeutics)
Set type: drug perturbation
Association: gene-drug perturbation associations by differential expression of gene following drug perturbation
Measurement: gene expression by RNA-seq

Increased expression (100):
FTH1, NAMPT, CES1, FAM13A, CYP24A1, RUNX1, RBPJ, MKI67, ARRDC3, ELL2, NGLY1, MYH9, LAMA4, TBC1D22A, FHIP1A, ATP13A3, MT2A, PRRC2C, TMEM165, ITGB1, TOP1, TXNRD1, KMT2E, NDRG1, LANCL2,
HELZ, UBE2D3, ERO1A, PCBP2, LAMB3, UBA6, BRWD3, OGA, ZNF292, PTPN12, ADAM17, KANSL1, KDM6A, ERRFI1, DTNA, RICTOR, SPAG9, BNIP3L, ZFC3H1, HSP90B1, HNRNPU, HOOK2, H1-0, EEF2, CCNL1,
CAMTA1, RNF145, RBM39, UVRAG, USP3, ANXA5, RTN4, RNMT, ANKRD11, NPTN, SRRM2, TSC22D2, KDM3A, CDCP1, MCL1, RASA2, CYLD, PUM2, PGK1, YTHDC1, TBK1, MYO1B, MAP4K4, DYNC1H1, GCLC,
MXI1, UBE2O, GPAT3, SUCO, USP9X, NCKAP1, TNIP1, GRAMD1B, TFG, HYOU1, NUP58, WDR26, YWHAZ, RAB6A, ARGLU1, BHLHE40, BRWD1, ARID2, CSNK1A1, OGT, RNF149, PHLDA1, WDR45B, MREG, PYGL

Decreased expression (100):
- GAPDH (glyceraldehyde-3-phosphate dehydrogenase)
- EGFR (epidermal growth factor receptor)
- PTPRM (protein tyrosine phosphatase receptor type M)
- ASPH (aspartate beta-hydroxylase)
- TMSB10 (thymosin beta 10)
- CEACAM6 (CEA cell adhesion molecule 6)
- CAV1 (caveolin 1)
- GPRC5A (G protein-coupled receptor class C group 5 member A)
- THSD4 (thrombospondin type 1 domain containing 4)
- INTS6 (integrator complex subunit 6)
- ARIH1 (ariadne RBR E3 ubiquitin protein ligase 1)
- ACTG1 (actin gamma 1)
- HERC4 (HECT and RLD domain containing E3 ubiquitin protein ligase 4)
- CEACAM5 (CEA cell adhesion molecule 5)
- LMO7 (LIM domain 7)
- PDLIM5 (PDZ and LIM domain 5)
- CD55 (CD55 molecule (Cromer blood group))
- EFNA5 (ephrin A5)
- SEMA3C (semaphorin 3C)
- EGR1 (early growth response 1)
- PHLDB2 (pleckstrin homology like domain family B member 2)
- AGAP1 (ArfGAP with GTPase domain, ankyrin repeat and PH domain 1)
- S100A10 (S100 calcium binding protein A10)
- ZSWIM6 (zinc finger SWIM-type containing 6)
- LPP (LIM domain containing preferred translocation partner in lipoma)
- KRT7 (keratin 7)
- MYO1E (myosin IE)
- PKM (pyruvate kinase M1/2)
- PDE4D (phosphodiesterase 4D)
- CUX1 (cut like homeobox 1)
- ANXA2 (annexin A2)
- CCND1 (cyclin D1)
- HOMER1 (homer scaffold protein 1)
- RNF213 (ring finger protein 213)
- KRT18 (keratin 18)
- CXCL8 (C-X-C motif chemokine ligand 8)
- PATJ (PATJ crumbs cell polarity complex component)
- LOC112694756 (uncharaterized LOC112694756)
- TMTC2 (transmembrane O-mannosyltransferase targeting cadherins 2)
- IMMP2L (inner mitochondrial membrane peptidase subunit 2)
- DOCK5 (dedicator of cytokinesis 5)
- CST3 (cystatin C)
- SCEL (sciellin)
- CCSER1 (coiled-coil serine rich protein 1)
- SHANK2 (SH3 and multiple ankyrin repeat domains 2)
- LDHA (lactate dehydrogenase A)
- VCL (vinculin)
- IGFBP5 (insulin like growth factor binding protein 5)
- PRKCA (protein kinase C alpha)
- NSUN6 (NOP2/Sun RNA methyltransferase 6)
- FNDC3B (fibronectin type III domain containing 3B)
- SLC7A11 (solute carrier family 7 member 11)
- CATSPERB (catsper channel auxiliary subunit beta)
- TNS3 (tensin 3)
- SLC38A2 (solute carrier family 38 member 2)
- GNB1 (G protein subunit beta 1)
- MAML3 (mastermind like transcriptional coactivator 3)
- LGALS12 (galectin 12)
- NCOA7 (nuclear receptor coactivator 7)
- MCU (mitochondrial calcium uniporter)
- MYO1D (myosin ID)
- NR4A1 (nuclear receptor subfamily 4 group A member 1)
- MYOF (myoferlin)
- IFI6 (interferon alpha inducible protein 6)
- SP100 (SP100 nuclear body protein)
- PARP14 (poly(ADP-ribose) polymerase family member 14)
- AHNAK (AHNAK nucleoprotein)
- KRT8 (keratin 8)
- EIF4G3 (eukaryotic translation initiation factor 4 gamma 3)
- CAV2 (caveolin 2)
- EHBP1 (EH domain binding protein 1)
- NABP1 (nucleic acid binding protein 1)
- DSCAM (DS cell adhesion molecule)
- NHS (NHS actin remodeling regulator)
- TBC1D8 (TBC1 domain family member 8)
- CMIP (c-Maf inducing protein)
- ABL2 (ABL proto-oncogene 2, non-receptor tyrosine kinase)
- UGDH (UDP-glucose 6-dehydrogenase)
- ASAP1 (ArfGAP with SH3 domain, ankyrin repeat and PH domain 1)
- AGR2 (anterior gradient 2, protein disulphide isomerase family member)
- BRIP1 (BRCA1 interacting DNA helicase 1)
- DSG2 (desmoglein 2)
- FOXP1 (forkhead box P1)
- TPM4 (tropomyosin 4)
- EPS8 (EGFR pathway substrate 8, signaling adaptor)
- SMOC1 (SPARC related modular calcium binding 1)
- PITPNC1 (phosphatidylinositol transfer protein cytoplasmic 1)
- MCTP1 (multiple C2 and transmembrane domain containing 1)
- PPP3CA (protein phosphatase 3 catalytic subunit alpha)
- TANC2 (tetratricopeptide repeat, ankyrin repeat and coiled-coil containing 2)
- KRT19 (keratin 19)
- TAS2R14 (taste 2 receptor member 14)
- AREG (amphiregulin)
- NTN4 (netrin 4)
- UGGT2 (UDP-glucose glycoprotein glucosyltransferase 2)
- CHML (CHM like Rab escort protein)
- RIMS2 (regulating synaptic membrane exocytosis 2)
- FNDC3A (fibronectin type III domain containing 3A)
- GNAS (GNAS complex locus)
- TEAD1 (TEA domain transcription factor 1)
